Organism: Mus musculus (genes given as human orthologs)
Source: Harmonizome dataset RummaGEO Gene Perturbation Signatures
Set type: gene perturbation
Association: gene-gene perturbation associations by differential expression of genes across RNA-seq samples from NCBI GEO
Measurement: gene expression by RNA-seq

Increased expression (11):
STAT4, TCF15, CIROZ, HOXD9, OR5I1, FREM3, NMBR, PMAIP1, CNGB3, VIP, KLHL35

Gene list: GSE191138_3_v_4_fmo3_mouse
wt tcdd strain c57bl6/j liver fmo3+/+ vs ko tcdd strain c57bl6/j liver fmo3 / (RummaGEO, )
Study: GSE191138
Link: https://rummageo.com/term-search?q=GSE191138
